# NPPA

Organism: Homo sapiens
Source: CM4AI KOLF21J CRISPRi Gene Perturbation Atlas, Harmonizome

Up-regulated genes (309):
CELSR3, TGFB3, ADAM2, CHRM5, C4orf54, FAM163A, JUNB, C22orf31, CREG2, FOS, GOLGA8K, PKP3, PNPLA1, MYO6, BTG2, ZNF593OS, OR10A2, CPAMD8, HPS6, PCDHGC3, CRIP2, PGA3, KCNK13, PCNX4, CCR6,
TXNDC9, C20orf204, GYS2, CD177, LRRD1, FGF23, SERPINF1, ZNF703, CMKLR1, HEATR9, ARHGEF6, SDR9C7, TCF7L2, COP1, PRG4, PDGFRL, NLRP1, H3-5, ZNF774, EPSTI1, ATP6V1H, SMOC1, RPUSD1, NRG4, OVOL3,
PACSIN2, FAM194C, LMX1B, PKM, RRM2B, PHYHIPL, ANO1, BRICD5, IZUMO3, LBHD1, BCO2, TEPSIN, SLC2A9, DOCK11, FOXN4, BCL9, ALX3, ART5, USP2, NAT1, SCUBE2, ZNF700, PLAC8, ITPRID1, SUSD2,
UPB1, ARHGAP24, RCSD1, NIPSNAP3B, CHRNB4, SMIM31, FAM177A1, ATG5, AHSG, ZNF324B, H2BW2, RAB35, ALKAL1, ENKD1, CARD6, KLHL26, C5, CAMK1G, VSTM2L, OR6B1, WFDC10A, SYCE3, MTHFR, MYOT, SPATA18,
PDE7B, SLC60A1, LILRB3, AOC2, GPX1, TRAM1L1, ENKUR, ABCG2, IL16, CUBN, LOXHD1, PTPN22, FAT2, DDX23, GLB1L, RUNDC3A, CAPN14, FDXACB1, RGS21, SLC15A5, BRME1, RADIL, HJV, ACSL6, GTSF1,
CMTM5, MYO7B, TMEM114, KIF2C, CYP3A7, GALNT9, POPDC2, NOXA1, SLC17A7, UPK3A, ADCY6, SLC17A6, C1QTNF7, KCNJ2, ZAR1, OTULINL, INSL3, LEKR1, TAPBPL, ASB12, STKLD1, GSTT2B, ZACN, TTC21A, TFCP2,
GAPDHS, EVPL, CLDN15, TFAP2E, NUCLEOLIN, MEIS3, CH25H, PTK6, PARP14, SLC5A9, MT1F, CXorf58, GPR183, DMRTA2, MYO1E, MMP21, MAP3K12, FBP2, TEX11, GLT8D2, TRIM58, CHP2, SLC51B, PCSK1, GTF2A1L,
EXOC6B, DLGAP2, OR14A2, KLK5, SKOR2, COL6A6, ZNF524, MAP1LC3B2, RNF11, CA7, LTC4S, DND1, ANGPTL4, SARS1, STARD5, GPX2, CHST1, SHANK2, DHX58, CHL1, STEEP1, LGALS4, TNFSF13, CFAP65, CFTR,
ASIP, DENND2C, SERTAD3, SPI1, MAP3K21, GJA5, ERGIC2, BTAF1, MUC6, PTAFR, ZAR1L, NSFL1C, HLA-DMB, CERCAM, DNAJC12, RNF148, NPIPA5, GPNMB, MYOZ1, DEUP1, ZZEF1, PTPRR, C17orf107, PTPN14, EPCIP,
SMIM36, HGH1, CRYBB3, H4C4, ASIC4, NGEF, CCDC159, PTGR3, NHLH1, ARHGAP15, XKR9, ICAM2, CLDN34, TUBA4B, KLHL42, CCDC27, MAGOHB, TRPM8, LPCAT1, GPR141, CSRNP1, FGFR3, CHTF8, PCP4L1, GABRQ,
ZNF445, PPBP, RUNX3, LRRC19, OR2A25, MYLK4, CNOT12, PADI3, DDHD2, TMPRSS11E, WDR93, TARBP2, RBP7, BST1, ZNF555, ART4, BRPF1, GPR34, COL19A1, SEPTIN4, IGF1, SPNS2, INKA1, UTS2, HSD17B1,
MAGED4, ATP8A1, MMD2, EVA1B, KPNA7, LRP2BP, H2BC12, HYAL1, ADAMTS12, ACTL6B, ZNF182, TMEM86A, NUTM2A, APOH, AARD, LRRC3, SCGB1D2, DIO1, FBXO30, CFAP74, LIME1, FAM178B, SLC7A10, UCMA, ZNF804A,
RAP1GAP, FCRL5, GDF5, ADAM32, SLC22A15, WNK4, NLRX1, CNGB1, RAMACL
